Organism: Homo sapiens
Source: Enrichr library Proteomics Drug Atlas 2023
Set type: proteins whose abundance changes after treatment with a compound
Resource: https://www.nature.com/articles/s41587-022-01539-0

Up-regulated or higher (143):
ABCC10 ABCC9 ABHD17C ABHD3 ABHD5 ACTR3B ADAM19 AGAP2 AMACR ANKRD36C AP5B1 APBB1 APOBEC3F APOE ARHGEF4 ARL6IP6 BCL7B BCLAF3 BNIP2 C2CD3 CBR3 CBX7 CEP290 CNTLN COL6A2
COL7A1 CRY2 CYBA DENND3 DHRS1 DOLPP1 EIF5A2 ELFN1 EPG5 ERC2 ERCC6L2 FAM110C FANCM FBXL20 FBXO41 FBXW2 FEM1A GAS2L1 GEMIN2 GFOD1 GMCL1 GPN3 GSTO2 HINFP HMBOX1
IER2 IER3IP1 IGF1R IL17RA IL6ST ITPRIPL1 KDM5B KLHL2 KLHL42 KMT2B LRP10 LYSMD3 MAP3K20 MED22 MID2 MIF4GD MKX MRC2 MRPS24 MSLN NF1 NFKBIL1 NIPA1 NOTCH3 OSBPL2
OTC PBX3 PHLDA3 PKHD1L1 PLEKHA3 PLIN2 PNPLA2 PRKAA2 PRR5 PRRX2 PRSS12 PUDP PXMP2 RAB40C RAC3 RARG RASAL1 RCOR2 REX1BD RFXAP RHOBTB3 RNF185 RNF6 RWDD3 SGMS1
SGPP1 SINHCAF SIRT3 SLC1A3 SLC25A40 SLC71A2 SMPD1 SPRED1 SPRTN SPSB3 STARD5 STK33 STYK1 SUCO SYN2 TEP1 TIMM17B TMCO6 TMEM219 TNFSF9 TOR2A TREX1 TRNP1 TTLL4 UBL3
UCHL5 WSB1 XPA XTBD1 ZBTB14 ZCCHC24 ZDHHC18 ZHX1 ZNF174 ZNF175 ZNF185 ZNF3 ZNF394 ZNF444 ZNF746 ZNF770 ZNRF1 ZSCAN32

Down-regulated or lower (141):
UBXN1, OGG1, PUM2, IGFBP5, GALNT14, IFT70B, CPEB2, CCDC34, DERPC, CCDC77, SNX24, SRSF9, TNFRSF10D, COA6, ELK4, RCAN1, PWWP2B, HMGN2, CDCA3, GFER, MCL1, AKAP6, NNT, INO80D, RGPD8,
ISY1, OSTF1, RAPGEF2, ANKRD12, SPHK2, NDUFA3, HLA-E, RASSF7, B9D1, PARD6B, VMA22, OTUD5, TPM4, ENO1, CYLD, PEX7, SNX15, KLHL22, MCOLN1, UBL4A, MICB, ANKRD22, B4GALT3, KLHDC2, ZNF460,
GREB1, MT1E, MIPOL1, CNEP1R1, TMEM39A, ZFP1, DENND4B, SS18L1, IKBKG, CDC42EP3, MYNN, B2M, VPS37C, MYADM, COMMD5, FKBP14, CENPI, FAM171B, FOSL1, TULP3, ATP5IF1, USP19, SOCS2, ZNF664, GPATCH4,
H1-4, MANEAL, MED7, JAK3, ADGRA3, MIGA2, MDM4, MAX, SCAF1, IFFO2, GOLGA7, PPARG, ABCC5, ELK3, SRGAP3, SLC1A1, USP31, LAP3, TBCA, SLC38A12, DOHH, SYNE4, SEMA7A, TRIM8, NTN1,
MYL3, RGN, NKAP, AURKAIP1, TRAF3IP2, PTOV1, CEP68, ABHD17A, ADM, TMEM94, MED4, SLC11A2, M1AP, PTRHD1, MT1F, TNNC2, APOBEC3D, SLC39A8, ABHD13, IFNAR1, CALU, CLK4, GTF3C6, JPT2, TDRKH,
COL13A1, LRFN4, TAF1L, TAF10, NUDT7, DIPK1B, PIP, THAP3, CKS1B, CCDC57, TCEA2, RNF130, RGS19, TOPORS, KIAA1191, TPM1

Gene set: JW 480
